# TP53I3

Organism: Homo sapiens
Source: Harmonizome dataset LINCS L1000 CMAP CRISPR Knockout Consensus Signatures
Set type: gene perturbation
Association: gene-gene associations by differential expression of gene A following perturbation of gene B
Measurement: gene expression by L1000 assay

tumor protein p53 inducible protein 3. The protein encoded by this gene is similar to oxidoreductases, which are enzymes involved in cellular responses to oxidative stresses and irradiation. This gene is induced by the tumor suppressor p53 and is thought to be involved in p53-mediated cell death. It contains a p53 consensus binding site in its promoter region and a downstream pentanucleotide microsatellite sequence. P53 has been shown to transcriptionally activate this gene by interacting with the downstream pentanucleotide microsatellite sequence. The microsatellite is polymorphic, with a varying number of pentanucleotide repeats directly correlated with the extent of transcriptional activation by p53. It has been suggested that the microsatellite polymorphism may be associated with differential susceptibility to cancer. Alternatively spliced transcript variants encoding different isoforms have been found for this gene. [provided by RefSeq, May 2011] (NCBI Entrez Gene Database, 9540)

Increased expression (250):
SYNGR3, FGFR3, CA2, PTK2, POLG2, PRKAR2B, H1-2, FKBP1B, CARMIL1, ITGA6, CTNND1, SLC25A14, FXYD2, IDO1, CHKB, CXCL10, FABP5, SERPINF1, PFKL, CNN3, MMD, SYBU, F2RL1, CST3, HSPA2,
EIF5A, CXCL14, C1QTNF3, RPS5, SST, THY1, PLPP1, CYP1A1, TPBG, CAMK2N1, OLFML2B, DRC9, SERPINB9, CHN1, SOD2, NETO2, LOXL2, TNFSF10, SKAP2, TUBB2A, SPATS2L, BIRC3, MARCKSL1, COL18A1, HSD11B2,
FOXD1, PRDX4, SNX10, KCNJ2, SLC16A1, CXCL9, CD248, NID2, THBD, CYP26B1, PDGFD, MARCKS, SAT1, PTGER3, DYNLL1, PLD3, PCK1, GCH1, OCRL, AK4, OLFML2A, GNAQ, CYB5A, ENO1, CLU,
ALDH1A1, AP3S1, JAG2, C2, TMEM14A, GPX2, PON2, FZD5, PGCKA1, ZSCAN18, HLA-DOB, IFITM1, PLVAP, VCAM1, ACOT7, ENPP2, ID3, ATP6V1A, CEP70, FST, HSD17B8, PLBD1, APRT, HIC2, IGF2BP3,
USP32P2, NRN1, S100A10, EPS8, PLS3, SDC2, RBM3, KRT6A, ACOT13, GALC, CRYL1, MLF1, OSBPL3, GRB7, CDK2AP1, H2AC25, UCHL1, BSG, LRRC15, CHP1, HOXB7, CMAHP, CIT, NOTCH3, EGLN3,
ATP2B2, MAFB, LITAF, SLC15A2, CASP2, PLTP, RPS4Y1, LYRM4, SLC1A2, PLK2, RNASE1, MMP13, LEFTY1, AHCYL2, FTH1, ARSL, NINJ2, GPR37, TJP2, PIP5K1B, COMP, TMEM14B, GJA1, NRIP3, PDE8A,
LRRC17, AKR7A2, SLC35G2, COL5A2, S100B, COL5A1, DAPK1, VSNL1, ADCY1, MGLL, ATF3, AP1S2, FSCN1, RNF5, SLC25A6, FEZ2, HNRNPL, GAD2, RPS6KA5, FCGBP, METTL5, FCGRT, ACKR3, ID1, COL5A3,
EMP1, ANO3, HLTF, EEF1E1, SPINK5, GLUL, FAM13A, HPRT1, CLCA1, HOXB2, EPHB2, CCNG2, RFK, SEPTIN6, LGALS2, COLEC12, NPY1R, GUCY1B1, IL18, TSPAN13, HOXD1, PLXDC1, MXRA8, AGRN, ADM,
NID1, ICAM2, GLDC, TCIM, NUTF2, RPL10A, MMP11, DMD, CPE, LAMA4, CA12, SV2B, PDE9A, SLC3A1, GNAO1, TIMM22, ADD2, NRGN, SERPINI1, GNG10, GCLC, IL6R, ETHE1, KLF4, INHBB,
SERPINB2, DHRS3, PDGFRB, IGSF3, ANPEP, EZR, RALB, STOM, TSPAN7, SIRT3, TFF3, CACNA1A, MBD1, PSMD10, HCRT, TPGS2, ZG16, FGL2, NDUFAF4, TAGLN2, DCLK1, BIK, CILP, IL7, SHOX2

Decreased expression (250):
ZDHHC6, DES, SLPI, SYNM, TACSTD2, PDLIM3, GLOD4, JMJD6, MYH11, CES1, CHI3L1, WNT5A, FHL1, LUM, SLC38A1, PDLIM5, PLN, AMIGO2, C7, CRISP3, NDNF, ACTG2, ADO, SCG5, HOPX,
KRT7, ELANE, LTF, OLFM4, BHLHE41, ABLIM1, MATN2, TM9SF3, PAK1, AZU1, KLHL41, NFASC, TACC2, EPN2, COL4A6, AZGP1, TNNC1, S100A8, GALNT7, ARHGEF12, SMPX, SORBS2, MMP7, GATA6, CRYAB,
TPM2, ACTC1, GNAS, MGP, ACTA1, CNN1, CSRP3, S100P, SVIL, MYBPC2, FLRT3, LMOD1, TCF21, NCAM1, FBP1, NES, ALOX5AP, CKM, G0S2, HSPB8, ESR1, TNNI1, TBX3, WT1, CDC42EP3,
TMEM100, TARP, MYH2, MAOB, MYOZ2, MYL2, GOLGA8A, MB, ARID4A, MYLK, SORL1, LIMCH1, PALLD, TNNI2, TTN, PDGFRA, MMP2, TAGLN, EEF1A2, PRTN3, ADGRL2, KLK2, CHD7, MYL11, ALCAM,
MAP3K5, PDGFC, PUF60, VIM, AMDHD2, TCEAL2, CCR2, NFIB, STON1, LDB3, AOX1, ATP1A2, SCGB2A1, PAPSS2, CXCL8, MYOT, CHST11, DACH1, ATP2A1, TNS1, MYL1, PTN, MAP7, GREB1, TPM3,
KRT23, SUSD5, COX7A1, LTBP2, BMPR1A, DPYSL3, CDH3, MYH7, TNNC2, MS4A3, TSPAN8, SHB, STK26, DEFA4, MANF, SRSF5, OGN, PCOLCE2, SLC2A5, TUBB6, MSMB, PTGIS, TGFBR3, CHIT1, NAV2,
PRR16, GBA1LP, KLK3, HAS2, BRINP3, CTSG, VLDLR, HSPB7, ANO10, STUB1, RFTN1, BCHE, PARP8, SCGB1A1, PRG2, SERPINB5, PLAAT1, WFDC1, MYH6, HBB, CA3, SUV39H1, FYCO1, MSLN, NEBL,
CAMP, NR2F1, S100A11, CD52, CITED1, BST2, LCN2, IRS1, HS3ST3A1, SEMA3E, NKX3-1, IFIT1, MXI1, VEGFC, ALOX5, RPS6KA2, SCUBE2, BUB3, MPO, IDH1, CAND2, IKBKE, ADCY9, HS3ST1, SERPINE2,
SFRP1, MPDZ, MMP1, HSPA5, ELF5, PDZRN3, MLPH, PDZK1IP1, GREM1, IDI1, PLCB4, ZNF804A, MAP2, MX1, CNPY2, PAGE4, NAV3, SCGB1D2, CH25H, LRRC2, SYNPO2L, FUT1, KRT14, SLC27A6, SSPN,
MSL1, ADAMTS1, GYG1, EMP2, FAM50A, GPR17, CLGN, CTSA, S100A12, INAVA, PITX3, SLC5A6, IRAK1, UROS, PRDX2, HGF, DDAH1, PACSIN3, TRDN, ZC3H11A, PAPPA, IGF1, MAST2, ZFP36L2, PYGM

Link: https://ncbi.nlm.nih.gov/gene/9540
